Organism: Homo sapiens
Source: Enrichr library Sciplex Drug Perturbation Signatures 2025
Set type: genes differentially expressed after treatment with a drug or compound
Resource: https://jaspar.elixir.no/

Up-regulated or higher (499):
OSBPL8, RPS18, RNF114, H3-3B, SYAP1, HMGCR, FBXW7, ATP6V1C1, MYH14, ATG5, MAN1A1, DYNLL2, TRIM2, EXTL3, SLC4A8, USP49, SH3PXD2B, CDC42BPB, DACH2, ANKS1A, CORO1B, LMBR1, PARP16, SREBF1, LMTK2,
WSB1, FAM234A, TMEM260, NPC2, SCD, FAM91A1, GCLC, SLC35F4, AFTPH, PRKCA, TOR1AIP2, SH3GL3, VDAC2, EXOC6B, TMBIM6, BCKDHB, HIF1A, CLCN3, UBXN7, GNS, TMEM184C, WDR70, PIBF1, LDLR, NPLOC4,
BBS9, RNFT2, PLPPR2, CEP112, NPC1, TMEM135, RAB1A, PCYOX1, USP8, IFT88, DOCK4, MTHFR, RNF41, PPP1R12B, RORA, ATP6V1H, CALN1, ASCC3, SGPP1, CHD1, GRB2, ACLY, P4HB, MPP2, NOSIP,
PI4KA, ATG10, BSG, SELENOI, OTUD7A, MYO9A, ULK4, CD81, TUBD1, ACSBG1, SELENOP, PSEN1, PLEKHM3, FTL, CEACAM20, H2BC5, CLEC16A, PPL, MFSD8, ABHD18, NKTR, CLU, PTTG1IP, GDE1, TMPRSS9,
ETV7, MORF4L1, FARP2, H2BC8, SBNO1, SORBS1, UBE4A, ARHGAP9, POLG2, FBXO33, H1-0, FGD6, GNAI3, TRIM37, ATP5MJ, PRKCSH, GRB14, RNGTT, ARMH1, RPL11, MYCBP2, NBEAL1, MARK3, OSGIN2, OS9,
ZNF217, LAMP2, MTM1, RERE, VMP1, ZSWIM6, AUTS2, AGFG2, KNTC1, OGA, IFI6, LPIN1, SSR1, ABCG1, UBE2G2, SLC36A1, DENND4A, SEMA4D, SLC25A21, CCDC47, ROBO1, TOX4, NDUFV1, PCDH9, INAFM1,
SENP5, ATP6V1D, SBF2, EXT1, PTGES2, MICAL3, AGTPBP1, RPS6KA5, SQLE, LOC112694756, TYW1B, NSMCE2, OTULINL, PDE6D, UBAP2, FRYL, ENOX1, WDR44, FBH1, ABCB9, TCN2, MYL12A, HYCC2, SUN1, PCBP3,
EPPK1, EGLN3, UACA, USP9X, SUFU, GRN, CBFA2T2, RPS6KB1, SKIC3, DNAJC1, LIMA1, CYB5B, PMEL, NXN, KDM1B, TARS2, GSK3B, VPS53, PAG1, HSP90B1, FHIT, RPL18, RPS5, RPL3L, MYO10,
LLGL2, PIAS1, IDI1, GDPD1, ARIH1, PJA2, NCAM2, ORC4, LRRFIP1, ZNF280C, MACROD2, SLC25A1, NUP210L, KIAA0586, KIDINS220, KLHL13, MICU1, RNFT1, CCSER2, TKT, RNF19A, AMN1, FBXL2, RAD51B, UBR3,
CLTC, GDF11, EDEM3, PPM1E, ZCCHC14, PKM, SLC35F5, STK24, ARL8B, CALR, NFATC3, RPLP1, RNF216, EML4, ATP6V1A, MARK4, GCAT, HSP90AA1, ACOT7, ARL6IP1, ELOVL5, TRAPPC9, HMGCS1, MIPOL1, SEL1L,
PCLO, TUFT1, TMEM41B, INVS, GIPC1, SQSTM1, KIF3A, DHRS2, R3HDM1, PPFIA1, RAD9A, ABTB2, RNASE7, HECTD4, MUSK, KMT2A, CYP46A1, ZBTB20, ARF4, CPM, ZKSCAN1, KTN1, LMTK3, CCDC186, GPR155,
SMYD3, KCNN2, GCNT2, FAM117A, ACAP2, UBE2H, FBXL18, RTN2, CCDC88A, H4C8, EEFSEC, NCOA3, PABPC1, COPE, RNF149, EEF2, TEX14, RLF, SPTAN1, PTPN1, TMEM9, ARFIP1, CCNYL1, DHCR7, NCEH1,
EPB41L5, CEP290, HSD17B11, CHPF, TASP1, GM2A, ZFP90, JPT1, SLC9A1, INSIG1, HERC4, MAN1A2, CCNK, SNX29, PEAK1, PLCL1, TBCE, NBEA, CNNM2, ELF3, YIF1B, CERS6, ALS2, HADHA, PLEKHB2,
MICA, GATAD2B, ACO1, INPP5F, ACSL3, AP1G1, PRDX1, DFFA, NPTN, BOLA1, RARS1, AZIN1, DMXL2, TNKS2, GPATCH2L, SPTLC2, CLASP1, ZHX3, UBN1, PPHLN1, TXNRD1, TAF3, COX6A1, SND1, TESK2,
NFAT5, MAP2K1, CTSA, CRIM1, H3C4, CDKL5, MBD5, TAOK3, SEZ6L2, CALU, APOD, ACACA, CLIP2, YWHAB, COTL1, NARS2, SEPTIN6, PGM2L1, ATP1B3, KDM5B, H2AC6, WIPI1, SCGB1D1, ABHD3, HIP1,
CFAP299, NEK1, ZKSCAN5, TECPR1, PANK3, LRBA, CCDC57, ATP2B4, CALM1, HERC1, STAT1, TUBA1A, SARAF, ZBTB43, SSBP2, APLP2, SCPEP1, CPEB4, SRRM3, ZYG11B, ATP6V0D1, POLN, BICDL1, INIP, ARL15,
RTN3, GPR137C, GMCL1, GLCE, KIF3B, RAB7A, ACTG1, PHF14, SNAPC1, GNAI2, CYTH3, NME7, EMC3, DNAH3, XPR1, EIF2S1, SLC25A16, ZER1, MARCHF6, PTMS, GLS2, CHORDC1, PICALM, STAT3, RALGAPA2,
AGMO, DAD1, FLNA, EGFL7, L2HGDH, ALDOC, ADGRV1, H3C12, AFF1, FAM13B, AP2A1, MAP3K13, CLPTM1, ITM2C, VCL, FDFT1, POLR2A, CGN, FMNL2, TXNDC16, DPM1, WDR19, KYAT1, PPP1R13B, AKAP13,
COG5, PPM1D, CNKSR3, TM7SF2, NR6A1, SYNJ2BP, METAP2, RBM4, MAP3K3, MLLT3, LPCAT3, CGREF1, TNFRSF10B, AFF4, SKP1, PIKFYVE, IRGM, YPEL2, FGF12, CFDP1, KMT2C, SPAG9, TIMP3, SOAT1, COL26A1,
ENTREP2, MIB1, WDR47, EIF3H, TMTC2, DENND2C, ORMDL2, TMEM127, UBL4A, SFTPA2, MAGT1, ARRDC4, RUVBL2, RSU1, RABGAP1L, FSTL5, DNM2, PLD3, PTEN, PIP5K1A, TXNIP, ERBB4, ATP6AP2, MFSD11

Down-regulated or lower (498):
CSDE1, CYRIB, RAB31, PDS5A, APBB2, SHANK2, GPD2, ASPM, NCKAP5, PARD3B, TRPS1, GAPDH, PLXDC2, PTPRF, PHACTR2, SFPQ, MB21D2, ZSWIM5, BICD1, GATA3, PRKCE, CDV3, LDLRAD4, KANSL1, DTNA,
ARID1A, RUNX1, LGALS12, IGFBP5, CTBP2, HMCN1, WNK1, TMPO, EPHA4, ACBD6, PIP4K2A, PHIP, KYNU, GRHL2, ATP8B1, ZNF609, GNA14, SASH1, XIAP, CPA6, PUM2, SYNE2, ALCAM, HMGB1, NF1,
SETDB1, SYTL2, PCSK6, MED13, RERG, ATRX, RMND1, YY1, ZFHX3, DDX6, KRT18, WDFY3, OSBPL10, BRCA2, MSI2, RNASE12, TET3, GFRA1, GNB1, LPP, UBTF, EEIG1, ARID1B, ANP32B, NFIB,
SRSF4, ASH1L, IGF1R, MBNL1, PLCB4, SLC38A1, RNASE3, KRT19, MLPH, LARP1, PBRM1, SEMA3C, TBC1D5, LARGE1, KCNK6, ATXN2, TUBB, ZMYND11, TPT1, SPATS2, RGS6, MAP7, FAM120A, XRCC5, ARID2,
SLCO3A1, BAZ1A, UGDH, SH3BP5, WWC1, GNAQ, ZNRF1, NR2F2, GNAS, SLC7A2, ZMYM2, EMP2, NSD2, APPBP2, COX6C, MBTPS1, RHPN2, TET2, DNMBP, DDAH1, SYT1, NRG3, ACTN4, TRIO, LSM14A,
SKA2, CTNND2, PRRC2C, SLTM, TSC22D1, HACD3, PLCB1, TAB2, RBM15, FMN1, UNK, NUCKS1, MYOF, XBP1, CXXC5, SACK1B, CLOCK, ST8SIA4, AHNAK, SCUBE2, CLDN3, KDM3B, PHC3, PA2G4, CTCF,
SENP6, ANKRD17, RPL15, SCAF11, RHOBTB3, EIF3A, PATJ, MAST4, SGCG, RALGPS2, HSPB1, AK1, SDK1, SFXN2, FBP1, PKP4, CAPZB, PMEPA1, PDE8A, GPRC5A, MKI67, KIF13A, SMARCA4, COL4A5, MYO5A,
ACTR2, ERBIN, NEBL, NUP205, UBE2E1, HECW2, BCL2, LRP10, DOCK5, PTPRA, AVL9, ZHX2, MYO1D, TRIM33, TBL1XR1, NPAS3, SOS1, HNRNPU, MALRD1, ABCC5, GNGT1, ZNF148, ARHGAP11B, SULF2, PRR11,
MACROD1, BRCA1, BPTF, TPD52L1, SP3, EXOC4, RFWD3, NECAB1, TPM4, BMP7, EVL, EIF4G3, RBM47, RTN4RL1, HNRNPUL1, ATAD2, NHSL1, SIDT1, JARID2, ZFR, KMT5B, PACS1, AGAP1, SLC6A14, CTSD,
COP1, SPIDR, SPPL2A, SMAD3, SRRM2, IDH2, TNRC18, FANCI, PKN2, SMURF1, CUEDC1, SLC39A6, SET, CYB561, PCED1B, VAV2, UBR5, BCAS1, PBX3, ADNP, TLK1, YWHAE, CD151, ADGRG6, GTF2I,
SRGAP1, PARD6B, TBC1D9, CDK17, CACNG4, PGR, FAM168A, CSE1L, MIS18BP1, QKI, CCSER1, TENM3, PIK3R1, CLIP1, BMPR2, B4GALT1, STC2, TRIP12, ANLN, TRIM56, FANCC, MAP4, CUX1, AMZ1, PTK2,
TOP2A, NT5C2, FAM193A, ZMYND8, GREB1, EPCAM, HSP90AB1, BAZ2B, HDGF, PARD3, LRP1B, PRKAR1B, BCAS3, DSPP, MYH9, FUT8, DENND1A, NPNT, ARTN, ERBB3, NIPBL, ADAMTS19, SAPCD2, CENPP, HSPA8,
TMEM150C, RPRD2, FZR1, TMEM64, CBX5, ATP9A, SMIM44, KRT8, HDGFL3, HUWE1, ECPAS, DLG5, ARSG, DICER1, AGR2, MREG, PDXK, TLK2, MYO5C, TJP1, FOXP1, CD63, ARFGEF3, FNBP4, LONRF2,
XPO1, CA12, SMC4, BTBD7, ATRNL1, PRC1, TTC17, IGFBP4, MTCL2, NCAPG2, ENOSF1, HACD2, MAP4K4, REV3L, NCOA2, RSF1, TAOK1, CASK, TMPRSS4, BCAS4, PUM1, BIRC6, NUP210, ARHGAP24, TPD52,
THSD4, TPX2, PTBP2, SMIM14, TANC2, FANCA, FBXL17, ELP2, SH3RF1, BRIP1, COBLL1, ARHGAP10, AREG, PCDH7, PTMA, GTF2IRD1, HECTD1, PRLR, ANK3, GPHN, EIF4B, TMEM164, EEF1A2, GABPB2, STAG2,
PAN3, KPNB1, SLC24A3, PCBD2, DSCAM, PRRC2B, ITGB4, NMD3, EIF4G1, JMJD1C, RABL6, ESRP1, RPL30, LRIF1, RC3H1, TOP6BL, LY6E, PBX1, INPP4B, TCF12, TCF7L2, ENO1, PAWR, SPOPL, UBE4B,
ELOF1, GREB1L, UBXN4, RXRA, KDELR1, LYPD6B, CREBBP, SPTSSB, DYNC1H1, TMCC1, THOC7, FGF13, PLEKHA7, NCOR1, RBPMS, WWOX, PRICKLE2, NRP1, RBL1, SIPA1L1, FOXA1, MACF1, AGO2, ZFP36L1, THRB,
TBL1X, MAP4K3, SERPINA3, CALCR, MDM4, HS3ST3A1, USP3, ATXN1, ATXN7, TMOD3, CCAR1, SF3B3, PCNT, PIK3CB, VGLL4, CELSR1, NSD1, BRD4, SVIL, TRIM28, SMARCC1, MAML3, SHISA9, NRIP1, RNF115,
CENPB, CCND1, DST, FAF1, NAALADL2, PIEZO1, PDS5B, GSE1, HNRNPA2B1, ESR1, STRN3, PRKDC, IRS1, CELSR2, MAP3K1, USP34, KAT6B, KAZN, PTPRG, TFF1, MED13L, PFN1, TP53, GPC6, ITPRID2,
TOP2B, ADCY1, ANKRD11, PTPRK, ASAP2, FXYD3, DIDO1, NHS, DOCK1, NRCAM, SETD2, PITPNC1, DIP2C, CHD9, CENPF, CAPNS1, ARFGEF1, CCDC170, TUBA1B, NOS1AP, DCDC2, ELAPOR1, SEPTIN9

Gene set: MCF7 BELINOSTAT 10UM 24H
